# BRD-A07214340

Organism: Homo sapiens
Source: Harmonizome dataset LINCS L1000 CMAP Chemical Perturbation Consensus Signatures
Set type: small molecule perturbation
Association: gene-small molecule associations by differential expression of gene following small molecule perturbation
Measurement: gene expression by L1000 assay

Increased expression (224):
LRBA, PRCP, ABCG1, UBE2L6, HLA-DPA1, HLA-DMA, DOCK1, SOX11, TMEM255A, GTF2A2, ZHX3, ROR1, PSMB9, SSBP2, RPS19, HLA-DRB1, ECH1, FMOD, LDB1, UPF3A, KANK2, DZANK1, ARL6IP5, EZH2, SRPX,
METTL25B, PDZRN3, IGSF3, PTPRC, BBS1, DYRK2, ANKRA2, BBS4, PSMB8, YWHAQ, SPG11, HCP5, TCF12, NUP205, ATP2B4, RAB9A, VPS13B, NPHP4, PDE6D, PIAS3, B2M, LRRC1, PHKB, NEK9, CDKN1C,
DIP2C, LHFPL2, NPR2, ATP10D, ZNF334, PEX1, EFHC2, ATP6V1F, SPARC, CLTA, RPS16, SORBS2, TMEM135, PGM1, USP24, MAGED1, MARK4, CYBRD1, MFN1, RPLP0, MPC2, ARHGEF6, AUH, PAPSS1, RPL17,
PMP22, CCL17, DCTN2, TPD52L1, ECI2, KIDINS220, HLA-DMB, AP3B1, IFI16, C1QTNF3, SMARCC2, LYST, ETHE1, PER3, IDH1, ADCY7, COCH, HLA-DRA, RTCA, EFEMP1, BMP1, HDAC1, ZBTB16, PSMB5, BTN2A2,
RECK, BEX4, MED23, EVC, BMPR1A, MACROH2A1, SLC2A10, PPWD1, ZNF227, TPP2, LRP4, HSD17B4, NPAS3, PCOLCE, COA1, CBFA2T2, FBN1, TUT4, PRDX1, S100A4, GSTA4, CTSB, GLI3, TMEM134, ECM2,
DOCK9, PRDX3, TJP1, ATM, VAMP7, SLC1A1, MEOX2, LY75, RGS10, WASF2, PHC1, CSTB, CAT, RHEBP1, ALOX5, CNPY2, RRAGA, MAOA, UFSP2, CRYBG2, ACOT13, ABCA1, ANKS1A, LGR5, SLC38A6,
DCTN6, SRP14, WDR19, CTSA, HS3ST1, ZNF133, CTSK, DLG1, SMIM8, TBC1D2B, COLEC12, RPL34, BLTP1, DGLUCY, TEAD3, ATRN, RPGRIP1L, ALDH18A1, NEK7, LUM, IFT140, ADNP, FN1, RPS6KA5, CDC123,
HADHB, ZFYVE21, TWSG1, CLNS1A, COX8A, FBXL7, LPCAT3, PLA1A, SAP30, EMC2, GLT8D2, APOC1, SLC6A15, AKR1B1, FAM114A1, NIT1, UFC1, DRC9, BTN3A2, EPOR, SCN3A, UBASH3A, CPD, CHMP5, RAP1GAP,
EHBP1, NDUFB4, LPXN, DSG2, NID2, SMC4, LAMTOR5, ACAD8, C3orf18, SLC25A36, RPL10A, ST8SIA1, PSME1, PSD3, H2AC25, POLR2K, GTF3C3, TCEAL9, SLC22A5, SNAPC3, PATJ, ZNF467, AHCYL1, SNX1

Decreased expression (351):
GRIN2A, CNTN2, GPR50, COA7, URB2, RAB35, GPRC5D, DGCR5, POU5F1B, PAX1, POLR3C, HBD, GJD2, RNF208, SIGLEC5, DNAAF8, SLC7A2, KIF5A, PLA2G2E, NEUROD6, GRIN1, PRKCE, LENEP, PRR34, MSRA,
SLC24A2, HPD, H2AP, CPNE6, SLC66A2, ALOXE3, ADGRE3, SRSF6, ART4, HAAO, KCNJ9, PRG2, SLC1A7, NEUROD2, EIF2S1, RPH3A, TTPA, SYNGR4, GPR52, ANKRD34C, KLC2, PARM1, NDOR1, IER2, GLRA2,
ARPC5L, BYSL, CYP4F2, CSF3, ADAM11, RPIA, E2F1, UTP14A, SHBG, DOCK5, PTRH2, PRKACA, AEN, PFKFB1, GABBR2, OR2C1, TSSC4, EPB42, GRIN2B, WDR43, OR2J2, OR10H3, SFPQ, NOP56, AHSP,
POU5F1P3, FTCD, HTR1A, SGF29, KRT38, MVK, ORM1, ZFR2, ZMAT4, RHO, LINC01565, RDH14, TNFSF18, TRMT61A, MCL1, GET1, ARF6, CLC, KCMF1, MAPK8IP2, MRM3, EXOC3, WT1-AS, GTPBP3, CTNNA3,
SNCB, HYAL4, GPR3, FSCN3, GP9, TMPRSS6, MYBBP1A, PRPF4, SCNN1D, UBQLN3, SF3A3, CLDN11, SEH1L, SPRY4, PKD2L1, DPM2, KIR2DL1, PIPOX, MAST1, AAK1, DSCAM, ZNF263, C1orf216, DRICH1, KANSL3,
CRHR2, TEAD4, CEND1, NDUFAF4, FGF22, MT4, KHDRBS3, PRAMEF11, RNF25, DDIT3, HGH1, NUP88, DKK1, PRDM14, ATRNL1, ATP2B3, MPPED1, NEURL1, B3GAT1, NCR2, GAS8-AS1, CDV3, BRMS1, PRKAR1B, SCN8A,
ASGR2, CHRM4, ST7L, PPEF1, CD2BP2, KCNJ3, MMP17, APOL5, KRTAP5-8, SLC2A9, KRT23, PDGFA, DUSP6, ASIP, TAOK1, BRSK2, ADCYAP1, GAS2, ZNF408, CHPF, WDR3, GPD1, SLC12A4, AREG, FRMPD1,
ZP2, RANGAP1, TOE1, PODNL1, IRF2BP1, CCDC9, ALAS2, INO80D, PRPH2, LRTM1, CST8, TBC1D30, LYZL6, TSPO2, MEGF9, GADD45A, SLC20A1, SPTB, TRHDE, ARR3, NAV3, MYO1F, NCDN, OPRK1, R3HDM4,
LHX3, SYCP1, SLC6A13, GJB4, AVPR1B, MAK16, CA5BP1, BPI, SYT1, PGPEP1, FSHR, NOP16, ANGPT4, GPR176, SEZ6L, FGF4, ACTL7A, CYP4A11, DDN, ITIH2, TAF5L, PRG3, DENND2D, SH2B2, CLPB,
RGS6, TNFRSF10D, HTR1B, SFT2D2, FBP1, LINC00574, SLC17A1, F2RL2, CDC42EP2, UBA5, PCDHB1, NHLH1, GLYAT, BAK1, NCS1, RNF126P1, ACRV1, GNAT2, PGLYRP1, CD5L, ALLC, SLC6A9, CXCL8, OR1D2, PSMD7,
KHK, ASCL3, QTRT1, MTMR10, FZD8, PHLDA3, YWHAH-AS1, S100G, ARG1, ERN1, OPCML, ADAMTS12, FOXRED2, SPINT3, DIPK2B, MYBPH, BHMT, SPOUT1, COX10, ZNF593, HTR2A, ADAMTS13, PI3, RSPH6A, ATF5,
OR10J1, PRLH, ATP1A3, CABP5, RAP2B, ARTN, TUB, FOSL1, THAP4, PPRC1, FICD, SURF2, EFR3B, NECTIN1, NDST3, FLT3, TPSG1, SLC22A6, CCNP, GMEB2, TFR2, DMTN, UBIAD1, KPNA2, ZNF668,
ADAM20, RBM38, MPP3, UTP20, PEX5L, KIR3DL3, AJAP1, EDA2R, BAIAP2, TUBB4B, SLITRK3, KCNJ6, CRYBB3, DDAH1, PRAMEF10, ADM2, P2RY6, PF4, TRPV5, APOBEC2, TRMT1, DEFA4, CHRM5, TLR6, FBXW7,
SYNGR1, KIAA0319L, DNTTIP2, NME8, SARS1, GDAP1, CRYAA, PPAN, GABRA1, HOXD1, IL1RN, CATSPERZ, GPX2, DHX34, SDC1, TNFSF15, GRM2, NPHS2, CCT5, MCUR1, GNRH2, CLN6, SCAMP5, PRR36, PMFBP1,
PSORS1C2
